Gene list: Talc_SW 1088
Species: Homo sapiens
Database: Harmonizome dataset Tahoe Therapeutics Tahoe 100M Perturbation Atlas
Description: Talc perturbation in SW 1088 cell line (Tahoe Therapeutics)
Set type: drug perturbation
Association: gene-drug perturbation associations by differential expression of gene following drug perturbation
Measurement: gene expression by RNA-seq

Increased expression (100):
- TGFBI (transforming growth factor beta induced)
- TRIO (trio Rho guanine nucleotide exchange factor)
- AGAP1 (ArfGAP with GTPase domain, ankyrin repeat and PH domain 1)
- IL6 (interleukin 6)
- ZBTB20 (zinc finger and BTB domain containing 20)
- PDE4D (phosphodiesterase 4D)
- B2M (beta-2-microglobulin)
- PRELID2 (PRELI domain containing 2)
- TNIP1 (TNFAIP3 interacting protein 1)
- EFNA5 (ephrin A5)
- ZMYND8 (zinc finger MYND-type containing 8)
- IGFBP7 (insulin like growth factor binding protein 7)
- KYNU (kynureninase)
- CAVIN1 (caveolae associated protein 1)
- ZSWIM6 (zinc finger SWIM-type containing 6)
- UACA (uveal autoantigen with coiled-coil domains and ankyrin repeats)
- PIK3R3 (phosphoinositide-3-kinase regulatory subunit 3)
- FMNL2 (formin like 2)
- TMEM165 (transmembrane protein 165)
- ZC3HAV1 (zinc finger CCCH-type containing, antiviral 1)
- TENT5A (terminal nucleotidyltransferase 5A)
- OXSR1 (oxidative stress responsive kinase 1)
- PRRC2C (proline rich coiled-coil 2C)
- SPARC (secreted protein acidic and cysteine rich)
- TFPI (tissue factor pathway inhibitor)
- WNK1 (WNK lysine deficient protein kinase 1)
- PRKRIP1 (PRKR interacting protein 1)
- PSME4 (proteasome activator subunit 4)
- DCN (decorin)
- RAI14 (retinoic acid induced 14)
- MBNL1 (muscleblind like splicing regulator 1)
- RPL26 (ribosomal protein L26)
- ETV6 (ETS variant transcription factor 6)
- CSNK1A1 (casein kinase 1 alpha 1)
- SLC25A37 (solute carrier family 25 member 37)
- MBD5 (methyl-CpG binding domain protein 5)
- RAB1A (RAB1A, member RAS oncogene family)
- ZEB2 (zinc finger E-box binding homeobox 2)
- CBFA2T2 (CBFA2/RUNX1 partner transcriptional co-repressor 2)
- PDIA5 (protein disulfide isomerase family A member 5)
- ANKRD17 (ankyrin repeat domain 17)
- TMF1 (TATA element modulatory factor 1)
- P4HA1 (prolyl 4-hydroxylase subunit alpha 1)
- FBXL7 (F-box and leucine rich repeat protein 7)
- STK17A (serine/threonine kinase 17a)
- HIPK2 (homeodomain interacting protein kinase 2)
- OSBPL3 (oxysterol binding protein like 3)
- GLIS3 (GLIS family zinc finger 3)
- SAMD4A (sterile alpha motif domain containing 4A)
- PTPRJ (protein tyrosine phosphatase receptor type J)
- FAM13A (family with sequence similarity 13 member A)
- SERINC3 (serine incorporator 3)
- LRRFIP1 (LRR binding FLII interacting protein 1)
- DSCAM (DS cell adhesion molecule)
- TNS3 (tensin 3)
- STC1 (stanniocalcin 1)
- KAZN (kazrin, periplakin interacting protein)
- NALF1 (NALCN channel auxiliary factor 1)
- MICAL2 (microtubule associated monooxygenase, calponin and LIM domain containing 2)
- IGF2 (insulin like growth factor 2)
- HLA-A (major histocompatibility complex, class I, A)
- PIBF1 (progesterone immunomodulatory binding factor 1)
- STX12 (syntaxin 12)
- SOX5 (SRY-box transcription factor 5)
- AKAP9 (A-kinase anchoring protein 9)
- PALLD (palladin, cytoskeletal associated protein)
- PTGS2 (prostaglandin-endoperoxide synthase 2)
- NKTR (natural killer cell triggering receptor)
- TBC1D23 (TBC1 domain family member 23)
- PTPN12 (protein tyrosine phosphatase non-receptor type 12)
- PALM2AKAP2 (PALM2 and AKAP2 fusion)
- CDH11 (cadherin 11)
- WASL (WASP like actin nucleation promoting factor)
- RPS5 (ribosomal protein S5)
- ROBO1 (roundabout guidance receptor 1)
- SLC35F5 (solute carrier family 35 member F5)
- GSDME (gasdermin E)
- TAX1BP1 (Tax1 binding protein 1)
- SP100 (SP100 nuclear body protein)
- DDIT4 (DNA damage inducible transcript 4)
- NAMPT (nicotinamide phosphoribosyltransferase)
- BET1 (Bet1 golgi vesicular membrane trafficking protein)
- PID1 (phosphotyrosine interaction domain containing 1)
- SSBP1 (single stranded DNA binding protein 1)
- BDP1 (BDP1 general transcription factor IIIB subunit)
- UBE2D3 (ubiquitin conjugating enzyme E2 D3)
- HMBOX1 (homeobox containing 1)
- ARID5B (AT-rich interaction domain 5B)
- ABL2 (ABL proto-oncogene 2, non-receptor tyrosine kinase)
- ATG14 (autophagy related 14)
- UBE2E1 (ubiquitin conjugating enzyme E2 E1)
- JAK1 (Janus kinase 1)
- CSF1 (colony stimulating factor 1)
- G3BP2 (G3BP stress granule assembly factor 2)
- PRKD3 (protein kinase D3)
- THRAP3 (thyroid hormone receptor associated protein 3)
- NUFIP2 (nuclear FMR1 interacting protein 2)
- PTGES2 (prostaglandin E synthase 2)
- KIF4A (kinesin family member 4A)
- RABGEF1 (RAB guanine nucleotide exchange factor 1)

Decreased expression (100):
COL6A3, IGFBP3, HSP90B1, NDRG1, ERO1A, HSPA5, MEF2A, GAPDH, FN1, LOC112694756, LOX, KCNMA1, HILPDA, POTEF, COL1A2, ZNF395, COL6A1, RTN4, LGALS3, KMT2C, ZNF292, IMMP2L, KMT2E, FTH1, ELL2,
VEGFA, CALR, PKM, EGR1, MYH9, HOOK2, TPM1, PDIA6, ITGA3, COPB2, PDIA3, ENO1, PDPK1, ANXA2, CRLS1, ESCO1, LUC7L2, SETD5, LDHA, PDIA4, CADM1, RPL28, HSP90AA1, MARCHF6, CCNL1,
SSBP2, MORF4L2, LUC7L3, ACBD3, MDM2, TNNC1, SLC6A6, ALCAM, ATP1A4, CLIC4, TMEM123, MAP1B, TMSB10, P4HB, TNPO1, SYNPO, ITGA5, SPAG9, PHLDA1, ATP6AP2, PAICS, HMGCS1, MAP3K13, CDK7, CNOT4,
CCDC47, FRMD6, DPY19L1, FAM162A, CDK6, SND1, CLIP2, CAV1, TBL1XR1, TXNDC11, PGK1, AAK1, CAPN2, ID2, EIF4A2, COPB1, HDLBP, UBN1, ITM2B, CAPZA2, UBR3, MORF4L1, NSMCE2, DDX5, EIF3D
